# rosiglitazone-1013

Organism: Homo sapiens
Source: Harmonizome dataset CMAP Signatures of Differentially Expressed Genes for Small Molecules
Set type: small molecule perturbation
Association: gene-small molecule associations by differential expression of gene following small molecule perturbation
Measurement: gene expression by microarray

Increased expression (100):
- CA11 (carbonic anhydrase 11 (inactive))
- ROM1 (retinal outer segment membrane protein 1)
- SBNO2 (strawberry notch homolog 2)
- ARHGDIG (Rho GDP dissociation inhibitor gamma)
- ATP2A3 (ATPase sarcoplasmic/endoplasmic reticulum Ca2+ transporting 3)
- VGF (VGF nerve growth factor inducible)
- PLK3 (polo like kinase 3)
- NCOA2 (nuclear receptor coactivator 2)
- PIN4 (peptidylprolyl cis/trans isomerase, NIMA-interacting 4)
- SCN8A (sodium voltage-gated channel alpha subunit 8)
- KANSL1L (KAT8 regulatory NSL complex subunit 1 like)
- STK11 (serine/threonine kinase 11)
- OGFR (opioid growth factor receptor)
- KCNK15 (potassium two pore domain channel subfamily K member 15)
- ZHX3 (zinc fingers and homeoboxes 3)
- WAPL (WAPL cohesin release factor)
- SRD5A3 (steroid 5 alpha-reductase 3)
- NCKIPSD (NCK interacting protein with SH3 domain)
- STAG3 (STAG3 cohesin complex component)
- ACVR1B (activin A receptor type 1B)
- RRP12 (ribosomal RNA processing 12 homolog)
- PDGFB (platelet derived growth factor subunit B)
- TAOK2 (TAO kinase 2)
- TCP11L1 (t-complex 11 like 1)
- CDK3 (cyclin dependent kinase 3)
- B3GNT3 (UDP-GlcNAc:betaGal beta-1,3-N-acetylglucosaminyltransferase 3)
- PRLR (prolactin receptor)
- DBF4B (DBF4B-CDC7 kinase regulatory subunit)
- E2F4 (E2F transcription factor 4)
- PTPN14 (protein tyrosine phosphatase non-receptor type 14)
- TUBA3D (tubulin alpha 3d)
- PTPRA (protein tyrosine phosphatase receptor type A)
- CCDC121 (coiled-coil domain containing 121)
- WDR1 (WD repeat domain 1)
- LSM4 (LSM4 homolog, U6 small nuclear RNA and mRNA degradation associated)
- LIN7A (lin-7 cell polarity scaffold A)
- ARPC4 (actin related protein 2/3 complex subunit 4)
- YIPF4 (Yip1 domain family member 4)
- PLAGL1 (PLAG1 like zinc finger 1)
- ALDH1B1 (aldehyde dehydrogenase 1 family member B1)
- VPS53 (VPS53 subunit of GARP complex)
- ST18 (ST18 C2H2C-type zinc finger transcription factor)
- PDE4DIP (phosphodiesterase 4D interacting protein)
- SIX3 (SIX homeobox 3)
- ACRV1 (acrosomal vesicle protein 1)
- FSCN1 (fascin actin-bundling protein 1)
- MTAP (methylthioadenosine phosphorylase)
- PDE8B (phosphodiesterase 8B)
- SNAPC3 (small nuclear RNA activating complex polypeptide 3)
- LOC644450
- RYR2 (ryanodine receptor 2)
- PLAAT2 (phospholipase A and acyltransferase 2)
- ATP11A (ATPase phospholipid transporting 11A)
- IFT27 (intraflagellar transport 27)
- DNAJB12 (DnaJ heat shock protein family (Hsp40) member B12)
- PTBP3 (polypyrimidine tract binding protein 3)
- MSX1 (msh homeobox 1)
- GTF2A1 (general transcription factor IIA subunit 1)
- SLC47A1 (solute carrier family 47 member 1)
- COPS8 (COP9 signalosome subunit 8)
- DYRK1A (dual specificity tyrosine phosphorylation regulated kinase 1A)
- VAC14 (VAC14 component of PIKFYVE complex)
- DLG5 (discs large MAGUK scaffold protein 5)
- ZNF589 (zinc finger protein 589)
- VPS13B (vacuolar protein sorting 13 homolog B)
- POMT2 (protein O-mannosyltransferase 2)
- RABGAP1L (RAB GTPase activating protein 1 like)
- MYO10 (myosin X)
- GABBR2 (gamma-aminobutyric acid type B receptor subunit 2)
- OTUB2 (OTU deubiquitinase, ubiquitin aldehyde binding 2)
- TRPC1 (transient receptor potential cation channel subfamily C member 1)
- PGAP3 (post-GPI attachment to proteins phospholipase 3)
- RNF126P1 (ring finger protein 126 pseudogene 1)
- GK3 (glycerol kinase 3)
- TEX13A (testis expressed 13A)
- RDH11 (retinol dehydrogenase 11)
- HCN2 (hyperpolarization activated cyclic nucleotide gated potassium and sodium channel 2)
- BTN2A2 (butyrophilin subfamily 2 member A2)
- CLBA1 (clathrin binding box of aftiphilin containing 1)
- SLC16A3 (solute carrier family 16 member 3)
- ACBD4 (acyl-CoA binding domain containing 4)
- PCDH1 (protocadherin 1)
- CYP2A6 (cytochrome P450 family 2 subfamily A member 6)
- CUL5 (cullin 5)
- GSK3A (glycogen synthase kinase 3 alpha)
- USB1 (U6 snRNA biogenesis phosphodiesterase 1)
- TMOD1 (tropomodulin 1)
- TIMM8A (translocase of inner mitochondrial membrane 8A)
- APOC1 (apolipoprotein C1)
- ARHGEF2 (Rho/Rac guanine nucleotide exchange factor 2)
- LRIG1 (leucine rich repeats and immunoglobulin like domains 1)
- NFX1 (nuclear transcription factor, X-box binding 1)
- NDUFA5 (NADH:ubiquinone oxidoreductase subunit A5)
- TGFA (transforming growth factor alpha)
- DIMT1 (DIM1 rRNA methyltransferase and ribosome maturation factor)
- H2AC13 (H2A clustered histone 13)
- NTM (neurotrimin)
- MPP2 (MAGUK p55 scaffold protein 2)
- PRKAR1B (protein kinase cAMP-dependent type I regulatory subunit beta)
- CYLC1 (cylicin 1)

Decreased expression (99):
- ABHD17B (abhydrolase domain containing 17B, depalmitoylase)
- ABHD4 (abhydrolase domain containing 4, N-acyl phospholipase B)
- ACTR3B (actin related protein 3B)
- ACVR2A (activin A receptor type 2A)
- ACYP2 (acylphosphatase 2)
- ADM (adrenomedullin)
- AFAP1 (actin filament associated protein 1)
- ARHGAP45 (Rho GTPase activating protein 45)
- ASB7 (ankyrin repeat and SOCS box containing 7)
- ATAD3A (ATPase family AAA domain containing 3A)
- BBS7 (Bardet-Biedl syndrome 7)
- BCORL1 (BCL6 corepressor like 1)
- C11orf68 (chromosome 11 open reading frame 68)
- C12orf43 (chromosome 12 open reading frame 43)
- C21orf91 (chromosome 21 open reading frame 91)
- CAMKMT (calmodulin-lysine N-methyltransferase)
- CAMTA2 (calmodulin binding transcription activator 2)
- CFD (complement factor D)
- CGREF1 (cell growth regulator with EF-hand domain 1)
- CIDEC (cell death inducing DFFA like effector c)
- CRY2 (cryptochrome circadian regulator 2)
- CTDP1 (CTD phosphatase 1)
- CYP1A1 (cytochrome P450 family 1 subfamily A member 1)
- DENND4A (DENN domain containing 4A)
- DGKE (diacylglycerol kinase epsilon)
- DNAJC24 (DnaJ heat shock protein family (Hsp40) member C24)
- DYRK3 (dual specificity tyrosine phosphorylation regulated kinase 3)
- EHHADH (enoyl-CoA hydratase and 3-hydroxyacyl CoA dehydrogenase)
- ENO2 (enolase 2)
- FAAH (fatty acid amide hydrolase)
- FBXO22 (F-box protein 22)
- FER (FER tyrosine kinase)
- FKBP14 (FKBP prolyl isomerase 14)
- FOXJ2 (forkhead box J2)
- FZD4 (frizzled class receptor 4)
- GAREM1 (GRB2 associated regulator of MAPK1 subtype 1)
- GCNT1 (glucosaminyl (N-acetyl) transferase 1)
- GDAP1 (ganglioside induced differentiation associated protein 1)
- GDAP2 (ganglioside induced differentiation associated protein 2)
- GLCE (glucuronic acid epimerase)
- H2BC10 (H2B clustered histone 10)
- HGSNAT (heparan-alpha-glucosaminide N-acetyltransferase)
- HIVEP1 (HIVEP zinc finger 1)
- IL4R (interleukin 4 receptor)
- KCNMB3 (potassium calcium-activated channel subfamily M regulatory beta subunit 3)
- LINC00115 (long independently transcribed non-coding RNA 115)
- LINC00339 (long independently transcribed non-coding RNA 339)
- LRRC20 (leucine rich repeat containing 20)
- LRRC8E (leucine rich repeat containing 8 VRAC subunit E)
- MAFG (MAF bZIP transcription factor G)
- MAP3K1 (mitogen-activated protein kinase kinase kinase 1)
- MAST3 (microtubule associated serine/threonine kinase 3)
- MDM4 (MDM4 regulator of p53)
- MED9 (mediator complex subunit 9)
- MRNIP (MRN complex interacting protein)
- MTMR11 (myotubularin related protein 11)
- P2RY6 (pyrimidinergic receptor P2Y6)
- PAQR3 (progestin and adipoQ receptor family member 3)
- PGP (phosphoglycolate phosphatase)
- PIBF1 (progesterone immunomodulatory binding factor 1)
- PIK3R2 (phosphoinositide-3-kinase regulatory subunit 2)
- PILRB (paired immunoglobin like type 2 receptor beta)
- PODXL2 (podocalyxin like 2)
- RPAP2 (RNA polymerase II associated protein 2)
- RPH3AL (rabphilin 3A like (without C2 domains))
- SCD5 (stearoyl-CoA desaturase 5)
- SEC22A (SEC22 homolog A, vesicle trafficking protein)
- SECISBP2 (SECIS binding protein 2)
- SLC25A22 (solute carrier family 25 member 22)
- SLC25A40 (solute carrier family 25 member 40)
- SLC38A10 (solute carrier family 38 member 10)
- SNX15 (sorting nexin 15)
- STARD5 (StAR related lipid transfer domain containing 5)
- SUV39H2 (SUV39H2 histone lysine methyltransferase)
- SYCP2 (synaptonemal complex protein 2)
- TAF1A (TATA-box binding protein associated factor, RNA polymerase I subunit A)
- TCTA (T cell leukemia translocation altered)
- THBS3 (thrombospondin 3)
- THNSL1 (threonine synthase like 1)
- TMEM183A (transmembrane protein 183A)
- TRMT1L (tRNA methyltransferase 1L)
- TSPAN1 (tetraspanin 1)
- TTC23 (tetratricopeptide repeat domain 23)
- VAV1 (vav guanine nucleotide exchange factor 1)
- VPS39 (VPS39 subunit of HOPS complex)
- VPS54 (VPS54 subunit of GARP complex)
- WRAP73 (WD repeat containing, antisense to TP73)
- XKR8 (XK related 8)
- ZBTB22 (zinc finger and BTB domain containing 22)
- ZBTB48 (zinc finger and BTB domain containing 48)
- ZC3H3 (zinc finger CCCH-type containing 3)
- ZCWPW1 (zinc finger CW-type and PWWP domain containing 1)
- ZFAND3 (zinc finger AN1-type containing 3)
- ZFP30 (ZFP30 zinc finger protein)
- ZNF250 (zinc finger protein 250)
- ZNF280D (zinc finger protein 280D)
- ZNF365 (zinc finger protein 365)
- ZNF721 (zinc finger protein 721)
- ZSCAN26 (zinc finger and SCAN domain containing 26)
